Tofacitinib (citrate)_HS-578T
Homo sapiens, Harmonizome dataset Tahoe Therapeutics Tahoe 100M Perturbation Atlas

Tofacitinib (citrate) perturbation in HS-578T cell line (Tahoe Therapeutics)

Set type: drug perturbation
Association: gene-drug perturbation associations by differential expression of gene following drug perturbation
Measurement: gene expression by RNA-seq

Increased expression (100):
- IGFBP3 (insulin like growth factor binding protein 3)
- VEGFA (vascular endothelial growth factor A)
- MYH9 (myosin heavy chain 9)
- FTH1 (ferritin heavy chain 1)
- COL6A3 (collagen type VI alpha 3 chain)
- EEF2 (eukaryotic translation elongation factor 2)
- CALR (calreticulin)
- HSP90B1 (heat shock protein 90 beta family member 1)
- CDH13 (cadherin 13)
- TRIO (trio Rho guanine nucleotide exchange factor)
- LOXL2 (lysyl oxidase like 2)
- DOCK5 (dedicator of cytokinesis 5)
- SPOCK1 (SPARC (osteonectin), cwcv and kazal like domains proteoglycan 1)
- PABPC1 (poly(A) binding protein cytoplasmic 1)
- ENO1 (enolase 1)
- BHLHE40 (basic helix-loop-helix family member e40)
- HSP90AB1 (heat shock protein 90 alpha family class B member 1)
- KCNMA1 (potassium calcium-activated channel subfamily M alpha 1)
- NPM1 (nucleophosmin 1)
- EEF1A1 (eukaryotic translation elongation factor 1 alpha 1)
- HSPA8 (heat shock protein family A (Hsp70) member 8)
- RPS6 (ribosomal protein S6)
- EFNA5 (ephrin A5)
- EGFR (epidermal growth factor receptor)
- CLMP (CXADR like cell adhesion molecule)
- MATR3 (matrin 3)
- JARID2 (jumonji and AT-rich interaction domain containing 2)
- IGF2BP2 (insulin like growth factor 2 mRNA binding protein 2)
- PLEC (plectin)
- HMGA2 (high mobility group AT-hook 2)
- COL5A1 (collagen type V alpha 1 chain)
- FMNL2 (formin like 2)
- ARRDC3 (arrestin domain containing 3)
- PDE10A (phosphodiesterase 10A)
- APP (amyloid beta precursor protein)
- SIPA1L3 (signal induced proliferation associated 1 like 3)
- MED13L (mediator complex subunit 13L)
- PDIA6 (protein disulfide isomerase family A member 6)
- PTK2 (protein tyrosine kinase 2)
- P4HB (prolyl 4-hydroxylase subunit beta)
- KIF5B (kinesin family member 5B)
- AGAP1 (ArfGAP with GTPase domain, ankyrin repeat and PH domain 1)
- SLC5A3 (solute carrier family 5 member 3)
- HIVEP2 (HIVEP zinc finger 2)
- AHNAK (AHNAK nucleoprotein)
- RPS3 (ribosomal protein S3)
- EIF4G1 (eukaryotic translation initiation factor 4 gamma 1)
- FGFR1 (fibroblast growth factor receptor 1)
- TNKS (tankyrase)
- SPTBN1 (spectrin beta, non-erythrocytic 1)
- SHB (SH2 domain containing adaptor protein B)
- KTN1 (kinectin 1)
- PPP1R15A (protein phosphatase 1 regulatory subunit 15A)
- BNIP3 (BCL2 interacting protein 3)
- ASAP1 (ArfGAP with SH3 domain, ankyrin repeat and PH domain 1)
- TPM3 (tropomyosin 3)
- RNF145 (ring finger protein 145)
- MSN (moesin)
- YBX1 (Y-box binding protein 1)
- EIF3E (eukaryotic translation initiation factor 3 subunit E)
- AFF3 (ALF transcription elongation factor 3)
- PACS1 (phosphofurin acidic cluster sorting protein 1)
- AKAP12 (A-kinase anchoring protein 12)
- PALM2AKAP2 (PALM2 and AKAP2 fusion)
- P4HA1 (prolyl 4-hydroxylase subunit alpha 1)
- CADM1 (cell adhesion molecule 1)
- ERRFI1 (ERBB receptor feedback inhibitor 1)
- TNS1 (tensin 1)
- DDIT4 (DNA damage inducible transcript 4)
- DIAPH1 (diaphanous related formin 1)
- RHOA (ras homolog family member A)
- AXL (AXL receptor tyrosine kinase)
- PTPRG (protein tyrosine phosphatase receptor type G)
- EIF4B (eukaryotic translation initiation factor 4B)
- EIF3A (eukaryotic translation initiation factor 3 subunit A)
- PDIA3 (protein disulfide isomerase family A member 3)
- ZNF638 (zinc finger protein 638)
- AAK1 (AP2 associated kinase 1)
- SRRM2 (serine/arginine repetitive matrix 2)
- DNAJC5 (DnaJ heat shock protein family (Hsp40) member C5)
- DLG1 (discs large MAGUK scaffold protein 1)
- HILPDA (hypoxia inducible lipid droplet associated)
- TAF15 (TATA-box binding protein associated factor 15)
- RTN4 (reticulon 4)
- HSPA9 (heat shock protein family A (Hsp70) member 9)
- TAOK1 (TAO kinase 1)
- GBE1 (1,4-alpha-glucan branching enzyme 1)
- CARS1 (cysteinyl-tRNA synthetase 1)
- NOTCH2 (notch receptor 2)
- ANKRD11 (ankyrin repeat domain 11)
- ANO10 (anoctamin 10)
- MAP4K4 (mitogen-activated protein kinase kinase kinase kinase 4)
- RERE (arginine-glutamic acid dipeptide repeats)
- JUN (Jun proto-oncogene, AP-1 transcription factor subunit)
- ETS1 (ETS proto-oncogene 1, transcription factor)
- CCNY (cyclin Y)
- EIF3H (eukaryotic translation initiation factor 3 subunit H)
- IQGAP1 (IQ motif containing GTPase activating protein 1)
- RPS18 (ribosomal protein S18)
- ANXA5 (annexin A5)

Decreased expression (100):
COL1A1 HSPA5 TIMP3 FN1 TMSB10 SERPINE1 COL1A2 GAPDH INHBA MARCKS SPARC PARP14 FNDC3B STAT1 PSD3 VIM POSTN TM4SF1 SLC39A14 LTBP1 IL6ST ZBTB20 DPYD ITGA2 LOX
RIGI F3 PRELID2 OSMR CXCL8 SEMA5A RBMS3 VCAN EGR1 VCL ALCAM MT1X PDLIM5 TMEM158 IFI6 PAPPA PFN1 ASPH CALD1 SOD2 ST3GAL1 HLA-B MT2A ACTG1 FTL
IER3 CAMTA1 EDIL3 CNTN5 DPYSL3 SAMD9 KLF6 SP100 COL3A1 TAPBP LIMS1 SERPINE2 TFPI ANKRD12 GNAS MX2 COL6A1 NFKBIZ HMGA1 STC1 S100A6 NAMPT LMNA TAGLN2 TPM4
NRP1 TIMP1 PALLD FBN1 LY6E PTGS2 PGK1 PLSCR1 TUBB IFIT3 ZNFX1 PDE4D IFITM3 CAPZB TRPS1 GBP1 NUCKS1 SH3BGRL3 COL8A1 RPL35A MAP1B NRIP1 LGALS1 RPS21 IRF2BP2
